Gene set: Dgcr8 Cone photoreceptors - Post natal day 60 knockout GSE58498
Species: Mus musculus
Database: Enrichr library RNA-Seq Disease Gene and Drug Signatures from GEO
Study: GSE58498
Set type: genes differentially expressed between conditions of a GEO RNA-seq study
Resource: http://www.ncbi.nlm.nih.gov/geo/

Up-regulated or higher (497):
Vmn2r39, 4930512M02Rik, Ppp2r5a, Klrk1, Spag16, Gm33815, Hsd3b2, Wdr72, mt-Nd2, Vmn2r30, Cd59b, Adra1a, H4c18, Kcnq5, Il2ra, Gbp5, P2ry14, Slfn9, Gm13323, Gm6211, Potefam3d, Pde7b, Acad9, Agr2, AC244694,
Cpm, Opcml, Ces2b, GM10720, Mid1, Lrrk1, Nckap5, Tmprss11g, Nell2, Dcx, Zdbf2, Dnah8, Sp110, Zfp997, Antxr1, Gm17174, Veph1, Slc5a12, Tigit, Rps27rt, Cxcl12, Gm44060, Gm15807, GM10038, Vmn1r58,
Gm5403, Gm16503, Gm21292, Sp140l2, Gm28533, Gm3755, Gm57858, Grid2, Reep3, Obox3, Insig1, Pnpla1, Onecut2, Aspa, GM10800, GM10025, Ankrd52, Gm5934, Itgb6, Gm9978, Hes7, Clec4e, GM10717, Gm15088, Col12a1,
Bglap3, Glipr1, Elf4, Arhgef18, Acss3, Fcgbpl1, Cdkn1a, Hacd1, Tspan18, Capn6, Tpm2, Foxp2, Gm10273, Zfp36l2, Vmn1r65, Traf5, Dynlt1b, Smok2b, Phgdh, Prob1, Itgb8, Gm18451, Zim1, Srsf3-ps, Tubb4a,
Pramel3d, Alpk2, Gm28136, Abca13, Gm38356, Apob, Btbd35f15, Gm44845, AC132444, Zfp488, GM21897, Gm14741, Adtrp, Apobec2, Mmp12, Mug1, GM10721, Scin, Cd33, Gm10110, Tmem26, Mme, Gin1, Lama4, Gm10709,
Cd200r2, Gm31663, Ptprc, Cpa6, Gm11960, Gxylt2, Dlx6, GM10719, Ttc39a, Obox4-ps28, Cd46, Gabarap, Medag, Pdgfra, GM21833, Cd34, Stra6, Ankfn1, A630073D07Rik, Chl1, Muc4, Tmeff2, Ddr1, Cd82, Ano5,
Pde3b, GM10722, Sp140l1, Adgrf5, Gm21064, Gm45015, Gm44984, Duxbl1, Gm42785, Pkhd1, 4930432E11Rik, C920009B18Rik, Anxa5, Ldlr, Tpk1, Kcnb2, Hrnr, Plxnb2, Gm12879, Grk4, Gm45105, Samd9l, Gm8839, Gm43960, Mvp,
Gm7609, Csprs, Sp140, Slc7a8, Hmcn1, Skint8, Gm8050, Gm17132, Padi2, Or51ab3, Tfcp2l1, Zfp980, Kcnq3, Ppfibp1, Zfp457, Gm14735, Acvr1c, Scn9a, AC168977, Gm20867, Zfp985, Cpn1, Lrrc37a, Ifi203,
Slc24a5, Cdk14, Slc22a29, Pde1a, Lrrc37, Csn2, Gm42857, Gm17082, Rab11b-ps2, Cfap44, Mrgprc2-ps, BC106179, Gm28819, Abca14, Mecom, Serpina10, Slc22a19, RP23-417L14, Spr-ps1, Celf6, Chek2, Bhmt2, Abhd2, Zfp300, Sncg,
Cd44, Slc7a1, Muc5b, 9930111J21Rik2, GM21738, Grik3, Cenpi, Tcea1-ps1, Fkbp9, Mthfd2, Gm6882, Ddias, Ercc6l, Eda2r, Serpinb6a, Rnf212, Nol3, Caps2, Ap1s3, Ifi213, Klhdc7a, Dock2, Nynrin, Mndal, Nav3,
Rex2, Trpv1, Sp110-ps1, Gm12097, Gm20696, Marveld3, Gm3055, Gm3187, Acacb, Gm11839, Gm904, Rpl31-ps9, Gm44715, Man2a1, Samd13, Slco1a4, Pisd-ps2, Trim30b, AC123873, Gm29474, Reg2, Sprr2a2, Srsx, Cfap91, Triml1,
Usp17la, Slc12a4, Adgrg4, Nox4, Chil4, Fignl2, Gm9945, Cmah, Cyb5r4, Gvin1, mt-Nd4l, Fbln5, Cdk15, Sim1, Megf11, F830016B08Rik, Dpp10, CH36-169F23, Dnah3, A830018L16Rik, C87414, Gm10521, Pign, Gm42927, Gm15093,
Fsip2, Adam12, Selenbp1, G430049J08Rik, Gm21874, Gm6480, Or12j5, Gm43941, GM21732, Slc6a18, Gvin-ps5, Lrrc75b, Dsp, Gm10220, Lcp1, Csf2rb2, Tns3, AC133103, Gm15280, Exph5, Gmip, Mboat1, Plk2, Vmn2r55, Fat1,
Sik2, Gm9964, Gm8956, Scn3a, Slc6a2, AI607873, Styk1, Ifi208, Gm42718, A330044P14RIK, Lama2, Gamt, Gabra2, Gm15481, Myh8, Gm8038, GM10718, 4930523C07Rik, Rab15, Cyp4x1, Cenpf, Srsy, Gm10780, Ceacam3, Skint4,
Bbox1, Gm28362, Nhsl2, Txnip, Mybph, Phlda3, Upb1, Gm42669, Rtl5, Zfp981, BC094916, Prdm11, Lrrn1, Siglecf, Ltbp1, Ces5a, 1700128F08Rik, Gm17131, Ryr3, Plb1, Oprk1, 4933427I04Rik, GM17555, Gm43540, Gm4735,
Syk, Eif2ak2, Ift25, Pi15, Lamb3, Gm15114, Nopchap1, IL1F9, Arhgdia, AC125149, Col17a1, GM11168, Zfp697, Tmprss11b, Gm17067, Ppm1k, Gm14300, Kif19a, Cd8a, Gm13034, Gm28253, Slc7a11, Tc2n, Setd7, Usp17lc,
Gm43498, Ntrk3, Slc10a2, Gm5380, GM10801, AC202135, Pcdh18, Pkib, Mctp2, GM21750, Rpsa-ps10, Sytl4, Parva, Robo3, Gm21244, Vmn2r-ps49, Ppp1r14a, Pfkfb3, Rusc1, Gm10563, Gm16223, Srebf2, Gm29036, Gm37102, Gm37601,
Mcm5, Gbp4, Gm44578, Gpc6, Cdr1, GM17535, Muc6, Rgs1, Cd63, Gm13615, Zfp936, Gm5316, Gm44821, Muc16, E030030I06Rik, Gm4297, Cer1, Cdh13, E2f7, Gm37515, 9830107B12RIK, Pramel52-ps, Tead1, Maoa, Mup10,
Gm4841, Tnxb, Nrk, Gapdhrt, Rhbdf2, Ttn, Gm42561, GM21962, Pramel60, Gm12424, Fndc1, Asxl3, Col22a1, Inhbb, Helz2, GM17615, Eif4ebp1, Gm13135, Flg2, Ifit1bl2, Lhx1, Cyyr1, Mki67, Tenm2, Filip1l,
Nid2, Fads1, Tmbim7, Gm18716, 5730480H06Rik, Cd200r3, Mcmdc2, Slc9a9, Arhgef5, Vmn1r-ps73, Gm13722, Gm45038, Top2a, Stom, Pdk4, Cyp11b1, Il5ra, Sgcd, Trim52, GM10715, Lhx9, Rcor2, Lpl

Down-regulated or lower (499):
Creb5, A930003A15Rik, Aak1, Abca4, Acly, Acsl3, Acsl6, Adcy1, Add3, Aff4, Agpat3, Agtpbp1, Ahi1, Aipl1, Akap11, Akap5, Akap9, Akt3, Aldoa, Amy1, Ank2, Ankrd12, Ankrd33b, Anp32a, Anp32e,
Apbb1, Aplp2, Arglu1, Arhgap5, Arl6, Arr3, Atp11a, Atp1b2, Atp2a2, Atp2b1, Atp2c1, Atp5f1a, Atp5f1b, Atp6v1a, Atp6v1b2, Atrx, Azin1, Baz1b, Baz2b, BC027072, Bclaf1, Bsg, C2cd2l, Cabp4, Cacna1f,
Cacna2d4, Cacnb2, Cadm3, Calm1, Calm2, Calr, Calu, Camk2b, Camk2d, Camsap1, Canx, Caprin1, Cbx3, Ccdc136, Ccdc24, Ccdc47, Ccz1, Cd59a, Cdc42bpa, Cdc50a, Cdhr1, Cds1, Cds2, Cep250, Cep290,
Cflar, Chd2, Chd7, Chd9, Chgb, Ckap5, Ckb, Ckmt1, Clasp1, Clcn3, Clk1, Clstn1, Cltb, Cltc, Cnbp, Cnga3, Cngb3, Cpe, Cplx3, Cplx4, Crb1, Crebrf, Crocc, Crx, Csde1,
Ctnnb1, Ctsb, Cul3, Cul5, D5Ertd579e, Dcaf8, Dctn1, Ddb1, Ddhd1, Ddx17, Ddx3x, Ddx5, Dgke, Dixdc1, Dlg4, Dmd, Dmxl2, Dnai4, Dnajc5, Dop1a, Dpysl3, Dst, Dync1h1, Zfp593os, Eef1a1,
Eef2, Eif2s3x, Eif4a2, Eif4b, Eif4g2, Elovl4, Eml5, Eno1, Eno2, Enpp5, Epb41, Epb41l1, Epb41l2, Etnk1, Ewsr1, Fabp12, Fam161a, Fam169a, Fam171b, Far1, Fbxl5, Fkbp4, Fmn1, Fryl, Fsd1l,
Fubp1, Fyco1, Gabarapl1, Gabrb3, Galnt13, Gapdh, Gckr, Ghitm, Gigyf2, Glo1, Gls, Gm15500, Mtrnr2l7, Gm28661, Gm8355, Gm8797, Gnat1, Gnat2, Gnb3, Gnb5, Gngt1, Gngt2, Golga4, Got1, Gpbp1,
Gpr152, Gramd1b, Grk1, Gsdme, Guca1a, Gucy2e, Guk1, H2ac25, H3f3a, H3f3b, Hacd3, Hcn1, Hdgfl3, Hectd1, Herc1, Herc2, Hif1a, Hk1, Hk2, Hmgn1, Hnrnpa1, Hnrnpa2b1, Hnrnpdl, Hnrnpf, Hnrnph1,
Hnrnph3, Hnrnpk, Hnrnpl, Hnrnpm, Hnrnpr, Hnrnpu, Hook1, Hsp90aa1, Hsp90ab1, Hsp90b1, Hspa4, Hspa4l, Hspa5, Hspa8, Hspa9, Huwe1, Icmt, Ik, Impdh1, Impg1, Impg2, Inka2, Ip6k2, Ipo7, Ivns1abp,
Jag1, Jmjd1c, Kcnab2, Kcnb1, Kcne2, Kcnv2, Kdm4c, Kdm5b, Kidins220, Kif1b, Kif21a, Kif5b, Klhl18, Kpna2, Ktn1, Laptm4b, Lars2, Lbhd1, Lca5, Ldha, Lgalsl, Lin7c, Lman1, Lrba, Lrit1,
Lrrc17, Lrtm1, Luc7l3, Lynx1, Mab21l1, Macf1, Madd, Man2a2, Map1b, Map2, Map4, Mat2a, Matr3, Mbnl2, Mdh1, Med13, Megf9, Mfge8, Mga, Mgarp, Mib1, Mkln1, Mllt6, Mpp4, Msi2,
mt-Atp6, mt-Co1, mt-Co3, mt-Cytb, mt-Nd1, mt-Nd3, Mtcl1, Mtfr1, Myef2, Mylk, Nap1l1, Napb, Nbea, Nbr1, Ncapd2, Ndfip1, Ndrg3, Nedd4, Negr1, Neurod1, Nfkb1, Noct, Nono, Nr1d2, Nrcam,
Nsf, Nufip2, Oga, Ogt, Olfm1, Opn1mw, Opn1sw, Osbp2, Osgep, Otud7b, P4hb, Pals2, Pcdh15, Pcm1, Pcmtd2, Pdc, Pde4dip, Pde6b, Pde6c, Pde6h, Pdzph1, Pea15a, Peg3, Pfkfb2, Pfkp,
Pgam1, Pgk1, Phip, Gpi1, Pkm, Pla2r1, Plch2, Plec, Plekhb1, Plekhb2, Pnisr, Ppfia2, Ppip5k1, Ppm1b, Ppp1cb, Ppp1cc, Prnp, Prom1, Prph2, Psip1, Pten, Ptma, Ptp4a2, Purb, Pygm,
Qsox1, Rab3gap1, Rabep1, Rabgef1, Ralgps2, Ranbp2, Rasgrf2, Rbm25, Rbm39, Rbm5, Rbp3, Rcvrn, Rd3, Rd3l, Rdh12, Rgs9, Rgs9bp, Rho, Rhot1, Rims2, Rnf14, Rnpc3, Ro60, Rom1, Rora,
Rp1, Rp1l1, Rpgrip1, Rpl3, Rpl4, Rs1, Rsrc2, Rtbdn, Rtn4, Rufy3, Sag, Sbno1, Scaf11, Scg3, Scrn1, Sdha, Selenot, Serbp1, Set, Setd2, Sf3b1, Sf3b2, Sfpq, Sgip1, Slc12a6,
Slc16a1, Slc17a7, Slc1a2, Slc24a2, Slc25a4, Slc25a5, Slc30a9, Slc38a1, Slc38a6, Slc4a7, Slc6a6, Slc8a3, Slk, Smarca2, Smc1a, Snap25, Snrk, Snrnp200, Snrnp70, Son, Spag9, Sphkap, Sptan1, Sptb, Sptbn1,
Srpk2, Srsf1, Srsf3, Srsf5, Ssb, St13, Stag2, Strbp, Stx3, Stxbp1, Sv2b, Syne2, Syp, Syt1, Tafa3, Taok1, Tardbp, Tax1bp1, Tcf20, Tfrc, Thoc2, Thrb, Tm9sf3, Tma7, Tmx1,
Tnks2, Tnpo1, Tomm20, Top2b, Tpr, Trak2, Trim44, Trip12, Tspan7, Ttc14, Ttc3, Ttyh1, Tub, Tulp1, Tulp4, Uap1, Ubb, Ube2d3, Ubr5, Uckl1, Uhmk1, Unc119, Unc13b, Unc80, Ush2a,
Usp33, Usp47, Usp48, Usp9x, Vcp, Vldlr, Vopp1, Vps37a, Vtn, Wapl, Wdr1, Wdr17, Xiap, Xpo1, Ybx1, Ythdc1, Zdhhc5, Zfp207, Zfp644, Zfyve9, Zkscan1, Zfp638, Zranb1, Zzz3
